# CPC014 PHH 24H-s1120-10.0

Organism: Homo sapiens
Source: Enrichr library LINCS L1000 Chem Pert
Set type: genes differentially expressed after treatment with a drug or compound
Resource: https://clue.io/

Up-regulated or higher (55):
- AKR1B1 (aldo-keto reductase family 1 member B)
- ALDH6A1 (aldehyde dehydrogenase 6 family member A1)
- APOC4 (apolipoprotein C4)
- ARHGAP19 (Rho GTPase activating protein 19)
- ARHGAP22 (Rho GTPase activating protein 22)
- ARMC9 (armadillo repeat containing 9)
- ASGR2 (asialoglycoprotein receptor 2)
- ASH1L (ASH1 like histone lysine methyltransferase)
- ATP1A1 (ATPase Na+/K+ transporting subunit alpha 1)
- ATP6V0A2 (ATPase H+ transporting V0 subunit a2)
- ATP6V0C (ATPase H+ transporting V0 subunit c)
- AURKA (aurora kinase A)
- BCR (BCR activator of RhoGEF and GTPase)
- BOP1 (BOP1 ribosomal biogenesis factor)
- BRCA2 (BRCA2 DNA repair associated)
- CD47 (CD47 molecule)
- CEACAM1 (CEA cell adhesion molecule 1)
- CIB2 (calcium and integrin binding family member 2)
- CPA2 (carboxypeptidase A2)
- DENND5B (DENN domain containing 5B)
- DLD (dihydrolipoamide dehydrogenase)
- DPM3 (dolichyl-phosphate mannosyltransferase subunit 3, regulatory)
- FOXO3 (forkhead box O3)
- HIF1A (hypoxia inducible factor 1 subunit alpha)
- HNF4G (hepatocyte nuclear factor 4 gamma)
- IPO9 (importin 9)
- ITFG2 (integrin alpha FG-GAP repeat containing 2)
- ITGBL1 (integrin subunit beta like 1)
- LIMK2 (LIM domain kinase 2)
- MELK (maternal embryonic leucine zipper kinase)
- NFIB (nuclear factor I B)
- NPRL3 (NPR3 like, GATOR1 complex subunit)
- NRXN2 (neurexin 2)
- NUP62 (nucleoporin 62)
- PDS5B (PDS5 cohesin associated factor B)
- PEBP1 (phosphatidylethanolamine binding protein 1)
- PIK3R3 (phosphoinositide-3-kinase regulatory subunit 3)
- PKIG (cAMP-dependent protein kinase inhibitor gamma)
- POP5 (POP5 ribonuclease P/MRP subunit)
- POU3F2 (POU class 3 homeobox 2)
- PPARG (peroxisome proliferator activated receptor gamma)
- PRDM16 (PR/SET domain 16)
- PSME1 (proteasome activator subunit 1)
- PTMA (prothymosin alpha)
- RAB27A (RAB27A, member RAS oncogene family)
- RPL23AP7 (ribosomal protein L23a pseudogene 7)
- SMAD3 (SMAD family member 3)
- SPDEF (SAM pointed domain containing ETS transcription factor)
- TCF20 (transcription factor 20)
- THAP11 (THAP domain containing 11)
- TP53BP2 (tumor protein p53 binding protein 2)
- ULK2 (unc-51 like autophagy activating kinase 2)
- ZBTB3 (zinc finger and BTB domain containing 3)
- ZNF430 (zinc finger protein 430)
- ZNF91 (zinc finger protein 91)

Down-regulated or lower (153):
ATP5PO, NRIP1, FAM184A, MAMLD1, CSTF1, TGFB1, GID8, DRD1, FGF2, GFAP, ADGRE5, CDK1, B3GNT3, ZSCAN2, KAZN, NAXD, CARTPT, AGTR2, CLN5, PSG1, RASGRP2, DNAJC9, ZDHHC6, HNRNPL, KIR3DX1,
KYAT3, CCHCR1, NTRK2, LGALS3BP, FADS3, SPAG1, SHTN1, CDC14B, HLA-DRA, CRTC3, CCDC40, HFE, APMAP, EXT2, BNC2, SGCB, ARPC2, ZNF355P, CCDC144A, PIGB, PIGF, ZXDC, ADSS2, ATOSB, JPT2,
UBE3B, CCDC33, ZSCAN18, BDH2, CHN2, ALOX5AP, GATA3, IL21R, CETN3, DHRS2, ATF5, EIF2AK1, ENPP1, RAP1GAP, TADA3, PCMT1, LDB1, DLGAP4, ITCH, ITGA2, ZXDB, ATP9A, ASB4, CD81, ATP2B1,
AKR1C3, PLSCR1, FGD6, RRN3, CACYBP, TMEM230, CDK2, BBOX1, ACAN, ABHD2, CD27, ASCL1, GGA1, PPP1R17, APEH, APC2, ZNF468, PLS1, NOC2L, EPRS1, HLA-DMA, SLF2, TXNDC9, LINC00574, ZWILCH,
APOE, DYRK1B, IL17RC, B9D2, ZSWIM1, ZWINT, IKBKB, LAIR1, LHCGR, CD40, GDF11, IQGAP1, FAM163A, AUP1, BAMBI, ATP5ME, CREBL2, EXTL1, GINS2, LOC644450, KIF17, RPAP1, NUP133, MAB21L2, LINC01565,
FUBP1, GNA11, NAV2, GM2A, DUSP4, CASP2, FBXO40, C19orf53, PLA2G4A, KPNA3, PDPK1, RAI14, ZNF329, LDLR, CACNA1I, H2BC8, ZSCAN5A, CEP164, GYPB, AKAP13, EMX1, CRB1, BEX4, NFIL3, PIN1,
GNG5, ATP6V0D1, ETFDH
